TAK-901_NCI-H2030
Homo sapiens, Harmonizome dataset Tahoe Therapeutics Tahoe 100M Perturbation Atlas

TAK-901 perturbation in NCI-H2030 cell line (Tahoe Therapeutics)

Set type: drug perturbation
Association: gene-drug perturbation associations by differential expression of gene following drug perturbation
Measurement: gene expression by RNA-seq

Increased expression (100):
FTH1 MT2A GRAMD1B TXNRD1 PM20D1 FTL HSP90AA1 HSP90AB1 PABPC1 FGB PDE4D RPL23 TPM3 RPS6 AKAP12 RPS12 EEF2 RPL19 RPL37A SRRM2 B2M YBX1 RPS19 RPS3 NPM1
HNRNPA1 RPL7 RTN4 RPS17 PDIA6 NR4A2 RPL36 RPS8 CYP24A1 ENO1 MATR3 TFPI2 RPS29 RPL11 RNF145 WDR43 SLC38A2 HNRNPM RPLP1 RPL26 NAMPT PKM HSPD1 HSP90B1 RPS27
USP3 FAM107B EIF1 DNAJC5 YBX3 ITGB1 RPS23 ATP5F1E KIF5B MGAT5 PTMA PSMD14 PNN RPL8 PRKDC ZNF292 FXR1 PSMA7 RBM25 RPL3 EIF4A1 RPL37 RPS2 RPS18 ATP1B3
POLR2A RPL17-C18orf32 APLP2 RPLP2 RPL18 SRRM1 PFN1 RPS14 RPL28 TPI1 RPS15 RPS27A PRRC2C RPL32 SEMA3C RPS5 CTNNB1 BRD2 S100A9 PPP3CA FOS FAT1 EEF1A1 CLU ITGA2

Decreased expression (100):
- ERO1A (endoplasmic reticulum oxidoreductase 1 alpha)
- ROBO2 (roundabout guidance receptor 2)
- THSD4 (thrombospondin type 1 domain containing 4)
- SAMD4A (sterile alpha motif domain containing 4A)
- PITPNC1 (phosphatidylinositol transfer protein cytoplasmic 1)
- PYGL (glycogen phosphorylase L)
- ACTG1 (actin gamma 1)
- IGF2 (insulin like growth factor 2)
- CMIP (c-Maf inducing protein)
- TNFAIP3 (TNF alpha induced protein 3)
- GAPDH (glyceraldehyde-3-phosphate dehydrogenase)
- TRIO (trio Rho guanine nucleotide exchange factor)
- DOCK4 (dedicator of cytokinesis 4)
- IGFBP3 (insulin like growth factor binding protein 3)
- OSMR (oncostatin M receptor)
- UBASH3B (ubiquitin associated and SH3 domain containing B)
- DYNC1H1 (dynein cytoplasmic 1 heavy chain 1)
- FMNL2 (formin like 2)
- SRGAP1 (SLIT-ROBO Rho GTPase activating protein 1)
- VCL (vinculin)
- EGFR (epidermal growth factor receptor)
- EGR1 (early growth response 1)
- SHANK2 (SH3 and multiple ankyrin repeat domains 2)
- HSPA5 (heat shock protein family A (Hsp70) member 5)
- S100A6 (S100 calcium binding protein A6)
- KYNU (kynureninase)
- FLNB (filamin B)
- CFDP1 (chromatin remodeling protein CFDP1)
- KCNMA1 (potassium calcium-activated channel subfamily M alpha 1)
- ARHGEF28 (Rho guanine nucleotide exchange factor 28)
- ERBIN (erbb2 interacting protein)
- BICC1 (BicC family RNA binding protein 1)
- HERC4 (HECT and RLD domain containing E3 ubiquitin protein ligase 4)
- DOCK5 (dedicator of cytokinesis 5)
- COPA (coat protein complex I subunit alpha)
- NAV3 (neuron navigator 3)
- USP34 (ubiquitin specific peptidase 34)
- TFPI (tissue factor pathway inhibitor)
- TPM4 (tropomyosin 4)
- LDHA (lactate dehydrogenase A)
- GBE1 (1,4-alpha-glucan branching enzyme 1)
- LPP (LIM domain containing preferred translocation partner in lipoma)
- SCD (stearoyl-CoA desaturase)
- DENND4A (DENN domain containing 4A)
- ACTN1 (actinin alpha 1)
- ELL2 (elongation factor for RNA polymerase II 2)
- TIPARP (TCDD inducible poly(ADP-ribose) polymerase)
- PCNX4 (pecanex 4)
- DHRSX (dehydrogenase/reductase X-linked)
- NHSL1 (NHS like 1)
- AGAP1 (ArfGAP with GTPase domain, ankyrin repeat and PH domain 1)
- CAVIN1 (caveolae associated protein 1)
- MTHFD1L (methylenetetrahydrofolate dehydrogenase (NADP+ dependent) 1 like)
- TPM1 (tropomyosin 1)
- NFAT5 (nuclear factor of activated T cells 5)
- EXT1 (exostosin glycosyltransferase 1)
- SNX14 (sorting nexin 14)
- DST (dystonin)
- BICD1 (BICD cargo adaptor 1)
- NUMB (NUMB endocytic adaptor protein)
- IGFBP4 (insulin like growth factor binding protein 4)
- SIPA1L1 (signal induced proliferation associated 1 like 1)
- AK1 (adenylate kinase 1)
- PATJ (PATJ crumbs cell polarity complex component)
- EHBP1 (EH domain binding protein 1)
- PDLIM5 (PDZ and LIM domain 5)
- STRN3 (striatin 3)
- ATG7 (autophagy related 7)
- HLA-E (major histocompatibility complex, class I, E)
- SUPT3H (SPT3 homolog, SAGA and STAGA complex component)
- NF1 (neurofibromin 1)
- MSRB3 (methionine sulfoxide reductase B3)
- CCDC7 (coiled-coil domain containing 7)
- RASAL2 (RAS protein activator like 2)
- ZBTB20 (zinc finger and BTB domain containing 20)
- VIM (vimentin)
- FBXL2 (F-box and leucine rich repeat protein 2)
- GNB1 (G protein subunit beta 1)
- SMOC1 (SPARC related modular calcium binding 1)
- BABAM2 (BRISC and BRCA1 A complex member 2)
- HLA-B (major histocompatibility complex, class I, B)
- RAD51B (RAD51 paralog B)
- MYO1E (myosin IE)
- SEC31A (SEC31 homolog A, COPII component)
- MORF4L2 (mortality factor 4 like 2)
- EIF4G3 (eukaryotic translation initiation factor 4 gamma 3)
- DYNC1LI2 (dynein cytoplasmic 1 light intermediate chain 2)
- INTS6 (integrator complex subunit 6)
- CTNND1 (catenin delta 1)
- GFPT1 (glutamine--fructose-6-phosphate transaminase 1)
- HMGA2 (high mobility group AT-hook 2)
- IFIT2 (interferon induced protein with tetratricopeptide repeats 2)
- SBF2 (SET binding factor 2)
- ASXL1 (ASXL transcriptional regulator 1)
- NEGR1 (neuronal growth regulator 1)
- CDK13 (cyclin dependent kinase 13)
- CYTH1 (cytohesin 1)
- BASP1 (brain abundant membrane attached signal protein 1)
- LAMC2 (laminin subunit gamma 2)
- NLK (nemo like kinase)
